Organism: Homo sapiens
Source: Enrichr library LINCS L1000 Chem Pert
Set type: genes differentially expressed after treatment with a drug or compound
Resource: https://clue.io/

Up-regulated or higher (55):
- HSPA1A (heat shock protein family A (Hsp70) member 1A)
- GLUL (glutamate-ammonia ligase)
- DDIT4 (DNA damage inducible transcript 4)
- SERPINB3 (serpin family B member 3)
- AKR1C3 (aldo-keto reductase family 1 member C3)
- PDE4B (phosphodiesterase 4B)
- RAP1GAP (RAP1 GTPase activating protein)
- BLVRB (biliverdin reductase B)
- HMOX1 (heme oxygenase 1)
- DNAJC12 (DnaJ heat shock protein family (Hsp40) member C12)
- TPD52L1 (TPD52 like 1)
- ATF3 (activating transcription factor 3)
- PDZK1 (PDZ domain containing 1)
- TAP1 (transporter 1, ATP binding cassette subfamily B member)
- SERPINB4 (serpin family B member 4)
- CFB (complement factor B)
- BCL6 (BCL6 transcription repressor)
- GAA (alpha glucosidase)
- PMAIP1 (phorbol-12-myristate-13-acetate-induced protein 1)
- MTHFD2 (methylenetetrahydrofolate dehydrogenase (NADP+ dependent) 2, methenyltetrahydrofolate cyclohydrolase)
- RGS5 (regulator of G protein signaling 5)
- ALDH3A1 (aldehyde dehydrogenase 3 family member A1)
- PER1 (period circadian regulator 1)
- GATM (glycine amidinotransferase)
- TSC22D3 (TSC22 domain family member 3)
- ASPN (asporin)
- ABHD4 (abhydrolase domain containing 4, N-acyl phospholipase B)
- FOSL2 (FOS like 2, AP-1 transcription factor subunit)
- SLC38A1 (solute carrier family 38 member 1)
- PALLD (palladin, cytoskeletal associated protein)
- DDX60 (DExD/H-box helicase 60)
- CEBPA (CCAAT enhancer binding protein alpha)
- ZDHHC6 (zDHHC palmitoyltransferase 6)
- IFI27 (interferon alpha inducible protein 27)
- MTUS1 (microtubule associated scaffold protein 1)
- CERS6 (ceramide synthase 6)
- H1-2 (H1.2 linker histone, cluster member)
- ASNS (asparagine synthetase (glutamine-hydrolyzing))
- HBB (hemoglobin subunit beta)
- CHAC1 (ChaC glutathione specific gamma-glutamylcyclotransferase 1)
- CXCL14 (C-X-C motif chemokine ligand 14)
- SLC1A1 (solute carrier family 1 member 1)
- RAD23B (RAD23 nucleotide excision repair protein B)
- FBLN1 (fibulin 1)
- IFI44 (interferon induced protein 44)
- GULP1 (GULP PTB domain containing engulfment adaptor 1)
- RGCC (regulator of cell cycle)
- AARS1 (alanyl-tRNA synthetase 1)
- REEP1 (receptor accessory protein 1)
- GAS1 (growth arrest specific 1)
- GADD45A (growth arrest and DNA damage inducible alpha)
- MSL1 (MSL complex subunit 1)
- CSTA (cystatin A)
- OAS1 (2'-5'-oligoadenylate synthetase 1)
- CREG1 (cellular repressor of E1A stimulated genes 1)

Down-regulated or lower (47):
- ENO1 (enolase 1)
- PHLDA2 (pleckstrin homology like domain family A member 2)
- BNIP3 (BCL2 interacting protein 3)
- AK4 (adenylate kinase 4)
- PFKP (phosphofructokinase, platelet)
- SPRY2 (sprouty RTK signaling antagonist 2)
- HK2 (hexokinase 2)
- CX3CR1 (C-X3-C motif chemokine receptor 1)
- KCTD12 (potassium channel tetramerization domain containing 12)
- AMIGO2 (adhesion molecule with Ig like domain 2)
- FOSL1 (FOS like 1, AP-1 transcription factor subunit)
- ABCC4 (ATP binding cassette subfamily C member 4 (PEL blood group))
- MARCKS (myristoylated alanine rich protein kinase C substrate)
- CD59 (CD59 molecule (CD59 blood group))
- S100A10 (S100 calcium binding protein A10)
- RPS11 (ribosomal protein S11)
- SYNCRIP (synaptotagmin binding cytoplasmic RNA interacting protein)
- HEATR1 (HEAT repeat containing 1)
- RPL38 (ribosomal protein L38)
- MYBL1 (MYB proto-oncogene like 1)
- DSP (desmoplakin)
- YWHAE (tyrosine 3-monooxygenase/tryptophan 5-monooxygenase activation protein epsilon)
- HSPA8 (heat shock protein family A (Hsp70) member 8)
- RPL37A (ribosomal protein L37a)
- MMP12 (matrix metallopeptidase 12)
- KIF20A (kinesin family member 20A)
- RPL27A (ribosomal protein L27a)
- CD24 (CD24 molecule)
- AURKA (aurora kinase A)
- CTNNAL1 (catenin alpha like 1)
- IER3 (immediate early response 3)
- CDC20 (cell division cycle 20)
- EEF1D (eukaryotic translation elongation factor 1 delta)
- NT5E (5'-nucleotidase ecto)
- POSTN (periostin)
- GPRC5A (G protein-coupled receptor class C group 5 member A)
- LGALS1 (galectin 1)
- IGF1R (insulin like growth factor 1 receptor)
- SYNGR3 (synaptogyrin 3)
- ATF5 (activating transcription factor 5)
- RANBP1 (RAN binding protein 1)
- SRI (sorcin)
- PGK1 (phosphoglycerate kinase 1)
- DUSP4 (dual specificity phosphatase 4)
- SNRPE (small nuclear ribonucleoprotein polypeptide E)
- TFF3 (trefoil factor 3)
- CTSZ (cathepsin Z)

Gene set: LJP005 BT20 24H-PD-184352-10
